Set: MCF7 GANDOTINIB 1ΜM 24H
Species: Homo sapiens
Database: Enrichr library Sciplex Drug Perturbation Signatures 2025
Set type: genes differentially expressed after treatment with a drug or compound
Resource: https://jaspar.elixir.no/

Up-regulated or higher (497):
PALLD, TAF12, STARD13, MAP2K5, TFF1, PSMG2, KDM6A, AKR1A1, SERINC5, CD276, LRP1B, BMP7, MALRD1, IL13RA1, TACC1, PCED1B, ATP8B1, TM7SF3, LTBP1, POLR3H, GDE1, SLC25A25, RUFY2, EIF4E2, TECPR2,
ASXL2, PHLPP2, ESYT2, FAU, ZNF706, PGPEP1, TPM1, ROBO1, EP300, NEDD4L, KPNA6, KMT2C, LURAP1L, EXOC6B, PTPRK, ACTN4, PREX1, CEP95, PITPNA, TSC22D2, TRPC4AP, PICALM, TMEM170A, TSPAN15, VPS8,
PARD3B, LPCAT1, PTPRF, PGR, TSPAN14, PRKAG2, DKK1, ARHGAP24, RIPOR3, APPBP2, YWHAZ, ARID4A, RHPN2, ERN1, UBR3, CST3, FBXW7, CFDP1, ARFIP1, ZHX2, MED15, SPATS2, B4GALT1, NR2F2, ITGB1,
SENP2, TRRAP, NEDD9, NF1, PSMA7, OSGIN2, ZFAND3, RPS5, CREBBP, CAPN8, NIPAL2, HDAC3, MARK2, NMD3, CYTH1, INPP4B, SEC16A, EZR, PMEPA1, CRADD, AMZ1, SPDEF, HELZ, ZXDC, COX6C,
CSTPP1, MAST4, PPM1D, SLC39A11, PPP1R13B, CUX1, DUSP16, STARD10, MRTFB, ITFG2, NOTCH3, SREBF2, HUWE1, PGCKA1, SLC38A10, LY6E, ITPKC, SRGAP1, COBLL1, RASSF3, SPPL2A, AFF1, DNAJB6, RAB11FIP1, CACUL1,
BIRC6, ATP8B2, TMEM87B, ARHGAP12, SPTSSB, NRCAM, PHACTR2, ALCAM, RUNX1, UBN1, SPINT2, KDM5A, ADCY1, ERBB4, ARMC9, GPRC5A, ARFGEF1, PPP1R13L, MYH14, TAPBP, PTBP2, SYTL2, SLC6A14, PLCB1, FOXP1,
USP32, GOLGA4, PRPF4, RBM39, MRPL13, BCAS3, BBLN, KLF9, BCL2L1, TOR1AIP2, OAZ1, INTS2, SFXN2, PTPRJ, PPP6R2, YPEL2, ZSWIM6, RALGAPB, TUFT1, CMC1, H2BC8, RPS21, PLXNA4, KDM5B, CAND1,
ELOF1, SLC39A6, PPP1R12A, ITSN1, GMCL1, RAB20, TBC1D5, PPM1L, ARF4, MARCHF5, FAM107B, NAV3, EPS15, ECD, LIMA1, ATXN1, TBC1D12, TNFRSF21, GPAA1, PLEKHB2, TJP1, MTDH, DCAKD, HOOK2, SCFD1,
MTPN, TMX1, CLASP2, DOK7, GOLGB1, SLC25A17, STX16, SURF4, SCD, H2BC5, XPO1, SH3GLB2, PDCD4, ARPC3, PTTG1IP, HDAC9, PPP2R1A, CELSR2, ZMYND8, SLC38A12, FAF1, NRIP1, AREG, MYL12A, SPTBN2,
PTPN14, TPD52L1, RYBP, EPC1, CEMIP2, TCFL5, CHKA, SLC26A2, FREM2, MLPH, UACA, MIMS2, IP6K1, BMPR2, TTC17, MRNIP, STK40, STX12, RCC1, PKD1, ANKRD13C, GALNT15, ZNF652, CAPNS1, NCAM2,
SLTM, UGDH, CSNK1A1, SKP1, MTMR14, KDM3A, ZNF274, CDC27, CTNND1, SMIM14, UPF3A, HMCN1, HLA-A, NR4A1, H3C4, MACF1, LTO1, NLK, MYO6, TOB1, WDFY3, PHACTR4, MAPKAP1, SLC25A1, LDLR,
FBXW11, HECW2, CYP20A1, TIMP3, MROH1, INSIG1, UBE2H, OPHN1, INTS8, ZMIZ1, SEC31A, CARM1, RBM23, FERMT2, GPR137C, CLDN4, ANO10, LONRF2, ARID4B, PRSS23, CGN, WBP4, AP1S3, RNF168, MREG,
CHFR, HECTD1, MIDEAS, SLCO3A1, NCKAP5, SP3, BCAS4, TNFAIP8, CD9, COP1, SLC4A2, DDX54, FOXO3, EPHA6, RPS13, GSN, CERS2, TMEM64, CMYA5, CELF1, APLP2, NPNT, SNX27, LRBA, RALGAPA1,
IGFBP4, GLCCI1, TANK, PER2, ZNF148, TTC6, NCOA3, GATAD2A, CLIC4, EIF2AK3, UBP1, SULF2, PTPRG, EXT1, CYRIB, BSG, RAB10, TM9SF3, DSTN, LATS1, VMP1, VASP, SPOP, RPS18, ATG7,
EEIG1, SCAP, XPR1, SPIDR, PCDHB16, HIP1, TRA2A, GTF2I, NPC1, MYO18A, NPEPPS, PRXL2A, TMTC2, RUBCN, EPPK1, NAA25, LMNA, SH3BP5, TSC22D1, ABHD17B, SH3D19, PATJ, SUSD6, SPPL3, PPM1K,
PAXBP1, RRM2B, NEK7, LPGAT1, DNMBP, TMEM131L, TPM4, CEP120, SMURF1, TRIM27, RBM47, NADK, WWTR1, DEPDC5, DTNA, NTN1, TNKS2, DNM2, SVIL, ANXA4, ZNF83, HID1, MARCHF9, GCLC, SEPTIN9,
FBXW4, TBC1D9B, KPNA4, POLR2A, MBOAT1, NUCB1, LUC7L, SSH2, GRB2, STXBP5, ITM2C, SPTBN1, NAV1, ADAMTS19, FUT8, CDPF1, MAP3K1, FOSL2, MDM2, MYOF, COMMD1, LITAF, RAP1B, ELOVL2, DSPP,
UPF3B, CPNE3, RREB1, TNRC18, XRN2, NCEH1, FBXL20, ZMYM2, UBE2B, MRPL42, MGST1, EMC2, SYT12, SFMBT2, FZR1, SYT1, UBR4, SQSTM1, TMEM65, BCAS2, NXNL2, FXYD3, SLC38A2, ELK4, MYH9,
DSTYK, ITGB5, KRT19, DYNC1H1, UGCG, REEP3, MRPS34, CTTN, TENT2, UBE2E2, GINM1, MSI2, ZDHHC9, H2AC6, PARD6B, COX7A2, IQGAP3, WDR47, R3HDM2, KAZN, DCP2, RFX7, HEATR6, RGS12, GARRE1,
NCOA1, S100A14, ATP2B4, SIRT1, AK1, UBL4A, THSD4, ZNF143, AEBP2, GREB1L, TRIM37, P4HA1, MACROD2, SETX, VCL, TBC1D9, SPOPL, JAK2, ZNF335, PSMD1, SLC44A2, RAB31

Down-regulated or lower (500):
RAB11FIP3, ZNF292, ZC3H14, OSBPL9, FOXA1, DHCR24, HLTF, IRF3, CANX, LRIF1, HSPH1, SUCLG2, KHSRP, HNRNPC, SMARCC2, NHP2, SRRM2, PFN1, SMC4, HLA-E, ELP2, GNAS, GABPB2, LDHA, DGKH,
GNA14, EDF1, HIVEP3, PFKL, EEF1A2, LRPPRC, PRAG1, HDLBP, LRRFIP2, ATP9A, CRYBG1, NSMCE2, SMCHD1, WWOX, RPRD2, USP37, HNRNPA1, SMURF2, PPA2, RPL28, IFITM3, MSH6, PRRT3, AKAP13, SIKE1,
SENP6, SUPT16H, CCT3, WWP1, PRDX1, GTF3C2, XYLT1, S100A10, XPNPEP3, UBE4A, SIL1, CHPT1, URI1, SERP1, GPR153, ATAD2, GMDS, YWHAE, ESR1, KTN1, SGCG, NDUFAF6, MMS22L, ANKRD11, ZFP36L2,
SARS2, MED27, PITPNC1, METRNL, APRT, TTC1, ITGB4, QKI, RSL1D1, PTMA, RAD51C, PARD3, CDK5RAP2, RNF38, PUS7, VRK1, YY1, SIN3B, SND1, RASGRP1, CADM1, RAB40C, NOTCH2, IFI27, SHROOM2,
CTDSPL2, NT5C2, HNRNPU, AHNAK, SCAPER, MEIS2, LMBR1, CNOT1, NIN, PPIG, CACNA1D, VPS51, RBM28, MRTFA, MAP3K20, LOC112694756, ELAPOR1, SIK3, EEF2, MKLN1, SERPINA2, DSCAM, NCAPG2, RBM25, IFI6,
GAPDH, SEPHS2, ARTN, PRKCZ, SLC16A6, NASP, ZKSCAN1, METTL16, PRRC2B, SPATA17, MCM7, IGFBP5, RPS16, UBAP2, E2F3, RASAL2, DCAF7, STAT1, RABL6, HECTD4, SF3B3, OPA3, MED13L, MACROD1, MYO1E,
SP100, GAREM1, RPS11, PRKCH, PSMD6, TRAPPC9, ISG15, SIDT1, TPI1, ZFR, ZFAND6, DLGAP5, PDZD8, SLC7A2, DHX9, UBC, BTBD7, RPL18, RSF1, CCND1, VGLL4, MAZ, HSP90AA1, NDUFS5, AP2M1,
MAPK8, BRIP1, IRF2BPL, RANBP17, RPL12, DCTN5, NSD1, THOC2, TMEM150C, STK24, TLN2, MAP7, NARS2, TMED8, GPHN, CTNND2, UPF2, SKA2, HMGB1, KPNA3, EVL, PTPN11, CPLANE1, POLE, PACS1,
TRIM33, SRSF4, APOD, PSMD12, PRRC2C, CBX3, TUBGCP5, SRBD1, GIGYF2, RNF216, LRCH1, COPE, ENAH, PCNT, RAB1A, GTF3C5, BOD1L1, H3-3B, CENPP, CHD7, MKI67, CYB5B, KIF13A, NBEAL1, RPL23A,
MASTL, SCLT1, ZCCHC7, TRPS1, KAT6B, PIEZO1, MIPOL1, ASH1L, YWHAB, SDK1, LRPAP1, TRIO, KIAA1958, ZNF217, FLNA, RNF213, HELLS, ANK3, AFG2A, RPS6, SMC3, EZH2, AGO2, PRDX5, RPL10A,
SNRPD2, TFDP2, EIF5, ATP2C1, DNAJC1, SMARCA4, ZFP64, UCK2, SMYD3, TOP1, PRKRIP1, KRT8, IWS1, GORASP2, BDP1, EIF3B, CSE1L, NHSL1, UBL3, CIP2A, RPS2, AOPEP, EIF4G1, XRCC6, SOS1,
GNAQ, PABPC1, SHROOM3, UBE2Z, MTSS1, MYO9A, COA1, MYO10, PHF14, MYO5C, ENOSF1, IMMP2L, TUBB, MGAT5, CDV3, ILF3, DNAJC2, LMNB1, LARS1, ACTN1, KIAA1671, GNPDA1, ASAP1, MED13, ROCK1,
TAMM41, TRPM7, DIAPH2, CLDN7, PRKCE, HNRNPAB, MCU, PRPF3, HS6ST3, ATXN7, HIPK2, CALM2, HM13, NUP210, PPDPF, JMJD1C, RPL13A, SESTD1, PAPOLA, NT5C3A, XPO4, SEMA3B, ARID1B, SERBP1, NAP1L4,
DNPEP, RNFT1, ANKFY1, VCP, HACD3, NCOR1, SYNE2, SCMH1, RSRC1, RPL8, GTPBP4, BRWD1, RPL34, GSE1, BRCA1, RNASE1, SNTB2, TEAD1, USP13, HSPA9, CLSTN2, PIBF1, TMSB10, COX8A, MBNL3,
TCF7L2, SEPTIN7, IDH2, DNMT1, EEA1, RPS14, ENO1, FANCI, KMT2A, RAPGEF1, STRBP, CTSH, LIMS1, SON, CLSPN, RPL11, GPC6, PKM, CD24, ZNF638, RBM15, HLCS, CDK6, BPTF, SNX5,
APP, PRKCA, SET, NOLC1, NOS1AP, RPL21, TANC2, AUTS2, RPS24, CAMK2G, SOS2, VPS13D, CALCR, DPM1, MORF4L1, UBE4B, CAMSAP2, ARHGAP11B, LAGE3, PA2G4, PNKD, ZNF512B, TMOD3, SLC38A1, NBAS,
LGALS3BP, TPT1, KDM2A, CDT1, PRKDC, RPL4, DMTF1, HDAC4, PCDH7, DIDO1, RPL7L1, TPX2, RPS8, THRB, PTP4A2, SCARB2, MAU2, ERH, ANAPC1, PBX3, ATP2A2, GOLGA2, NDUFS8, NEMP1, JUP,
RAD51B, POTEF, ASCC3, CTSD, ARPC2, ABHD3, NPLOC4, RAD21, NLN, SMARCC1, RPL35A, CAPZA1, MGMT, ADAR, UBA2, RPL18A, TPR, CSNK1G1, KPNB1, PEX14, SART1, CTNNBIP1, USP39, TBC1D16, CAMKMT,
PHF20, TP53, SETD5, TLK2, VANGL1, ECPAS, UNK, SASH1, CPSF1, PDE7A, LLGL2, MBD5, BID, TMPO, APBB2, CEP55, PDCD11, OXR1, BARD1, PSMA5, CLASP1, DNAJC5, CMSS1, MAL2, EPHA4,
POM121C, NUCKS1, UBTF, MCM10, SERF2, HERC6, CFAP44, UBE3C, WDHD1, BCL2, CCDC47, TPD52, SUMO2, PSME1, MICU1, PPP2R2D, TRIM25, FOXK1, EIF2AK2, CHD4, RPUSD3, FAM168A, ABI2, TMBIM6, MAD1L1
